Gene list: Trametinib (DMSO_SHP-77
Species: Homo sapiens
Database: Harmonizome dataset Tahoe Therapeutics Tahoe 100M Perturbation Atlas
Description: Trametinib (DMSO perturbation in SHP-77 cell line (Tahoe Therapeutics)
Set type: drug perturbation
Association: gene-drug perturbation associations by differential expression of gene following drug perturbation
Measurement: gene expression by RNA-seq

Increased expression (100):
- SLC7A2 (solute carrier family 7 member 2)
- PEG10 (paternally expressed 10)
- PTMA (prothymosin alpha)
- HNRNPA2B1 (heterogeneous nuclear ribonucleoprotein A2/B1)
- TENM1 (teneurin transmembrane protein 1)
- KCND2 (potassium voltage-gated channel subfamily D member 2)
- CENPF (centromere protein F)
- ROBO1 (roundabout guidance receptor 1)
- PRKDC (protein kinase, DNA-activated, catalytic subunit)
- SYT1 (synaptotagmin 1)
- TOP2A (DNA topoisomerase II alpha)
- HSP90AB1 (heat shock protein 90 alpha family class B member 1)
- PCCA (propionyl-CoA carboxylase subunit alpha)
- SINHCAF (SIN3-HDAC complex associated factor)
- WWOX (WW domain containing oxidoreductase)
- ZNF292 (zinc finger protein 292)
- PRKD1 (protein kinase D1)
- DGKB (diacylglycerol kinase beta)
- REV3L (REV3 like, DNA directed polymerase zeta catalytic subunit)
- RALYL (RALY RNA binding protein like)
- TCF7L2 (transcription factor 7 like 2)
- MBNL2 (muscleblind like splicing regulator 2)
- MED13L (mediator complex subunit 13L)
- CDH10 (cadherin 10)
- SPTBN1 (spectrin beta, non-erythrocytic 1)
- FAT1 (FAT atypical cadherin 1)
- IFI6 (interferon alpha inducible protein 6)
- NFIA (nuclear factor I A)
- CDH12 (cadherin 12)
- HSP90AA1 (heat shock protein 90 alpha family class A member 1)
- XPO1 (exportin 1)
- RNF213 (ring finger protein 213)
- HNRNPU (heterogeneous nuclear ribonucleoprotein U)
- NCAM1 (neural cell adhesion molecule 1)
- CKAP5 (cytoskeleton associated protein 5)
- SMAD9 (SMAD family member 9)
- NAMPT (nicotinamide phosphoribosyltransferase)
- ADAR (adenosine deaminase RNA specific)
- MTMR7 (myotubularin related protein 7)
- MIS18BP1 (MIS18 binding protein 1)
- RAD21 (RAD21 cohesin complex component)
- FCHSD2 (FCH and double SH3 domains 2)
- PAICS (phosphoribosylaminoimidazole carboxylase and phosphoribosylaminoimidazolesuccinocarboxamide synthase)
- ENO1 (enolase 1)
- STMN1 (stathmin 1)
- NIPSNAP2 (nipsnap homolog 2)
- TRIO (trio Rho guanine nucleotide exchange factor)
- SCD (stearoyl-CoA desaturase)
- DNAJC5 (DnaJ heat shock protein family (Hsp40) member C5)
- TBC1D5 (TBC1 domain family member 5)
- PABPC1 (poly(A) binding protein cytoplasmic 1)
- PGK1 (phosphoglycerate kinase 1)
- HNRNPA1 (heterogeneous nuclear ribonucleoprotein A1)
- BCAS3 (BCAS3 microtubule associated cell migration factor)
- EEF2 (eukaryotic translation elongation factor 2)
- TXNRD1 (thioredoxin reductase 1)
- TPM3 (tropomyosin 3)
- FAAH2 (fatty acid amide hydrolase 2)
- FOXP2 (forkhead box P2)
- MARCHF6 (membrane associated ring-CH-type finger 6)
- FTL (ferritin light chain)
- B2M (beta-2-microglobulin)
- YWHAQ (tyrosine 3-monooxygenase/tryptophan 5-monooxygenase activation protein theta)
- HSPD1 (heat shock protein family D (Hsp60) member 1)
- CALM2 (calmodulin 2)
- G2E3 (G2/M-phase specific E3 ubiquitin protein ligase)
- KDM3A (lysine demethylase 3A)
- PPME1 (protein phosphatase methylesterase 1)
- SPIDR (scaffold protein involved in DNA repair)
- ARL6IP1 (ARL6 interacting reticulophagy regulator 1)
- HUWE1 (HECT, UBA and WWE domain containing E3 ubiquitin protein ligase 1)
- MATR3 (matrin 3)
- KANTR (KANTR integral membrane protein)
- KIAA0825 (KIAA0825)
- PGAP1 (post-GPI attachment to proteins inositol deacylase 1)
- MACF1 (microtubule actin crosslinking factor 1)
- HACD3 (3-hydroxyacyl-CoA dehydratase 3)
- SPECC1 (sperm antigen with calponin homology and coiled-coil domains 1)
- CCDC88A (coiled-coil and HOOK domain protein 88A)
- LCORL (ligand dependent nuclear receptor corepressor like)
- HNRNPR (heterogeneous nuclear ribonucleoprotein R)
- NUCKS1 (nuclear casein kinase and cyclin dependent kinase substrate 1)
- PCM1 (pericentriolar material 1)
- ATP5F1B (ATP synthase F1 subunit beta)
- TTC28 (tetratricopeptide repeat domain 28)
- NEBL (nebulette)
- PCBP2 (poly(rC) binding protein 2)
- PRUNE2 (prune homolog 2 with BCH domain)
- LDHA (lactate dehydrogenase A)
- MGAT4C (MGAT4 family member C)
- HMGB2 (high mobility group box 2)
- GPHN (gephyrin)
- ADGRB3 (adhesion G protein-coupled receptor B3)
- RTN4 (reticulon 4)
- IGF1R (insulin like growth factor 1 receptor)
- SET (SET nuclear proto-oncogene)
- RSRC1 (arginine and serine rich coiled-coil 1)
- MKI67 (marker of proliferation Ki-67)
- PCLO (piccolo presynaptic cytomatrix protein)
- DYRK1A (dual specificity tyrosine phosphorylation regulated kinase 1A)

Decreased expression (100):
- ADARB2 (adenosine deaminase RNA specific B2 (inactive))
- NRG1 (neuregulin 1)
- GPC6 (glypican 6)
- MCL1 (MCL1 apoptosis regulator, BCL2 family member)
- RORA (RAR related orphan receptor A)
- STC1 (stanniocalcin 1)
- SGIP1 (SH3GL interacting endocytic adaptor 1)
- CACNA1D (calcium voltage-gated channel subunit alpha1 D)
- NDRG1 (N-myc downstream regulated 1)
- MCTP1 (multiple C2 and transmembrane domain containing 1)
- PTCHD4 (patched domain containing 4)
- EGR1 (early growth response 1)
- GRIK1 (glutamate ionotropic receptor kainate type subunit 1)
- CAMK1D (calcium/calmodulin dependent protein kinase ID)
- GBE1 (1,4-alpha-glucan branching enzyme 1)
- VGF (VGF nerve growth factor inducible)
- PITPNC1 (phosphatidylinositol transfer protein cytoplasmic 1)
- DOCK5 (dedicator of cytokinesis 5)
- ERRFI1 (ERBB receptor feedback inhibitor 1)
- EFNA5 (ephrin A5)
- KIF26B (kinesin family member 26B)
- PDE10A (phosphodiesterase 10A)
- SMYD3 (SET and MYND domain containing 3)
- GMDS (GDP-mannose 4,6-dehydratase)
- IGFBP5 (insulin like growth factor binding protein 5)
- ASIC2 (acid sensing ion channel subunit 2)
- MYCBP2 (MYC binding protein 2)
- NAV2 (neuron navigator 2)
- DGKD (diacylglycerol kinase delta)
- NBEA (neurobeachin)
- SNTG1 (syntrophin gamma 1)
- CALCA (calcitonin related polypeptide alpha)
- EXT1 (exostosin glycosyltransferase 1)
- COL22A1 (collagen type XXII alpha 1 chain)
- AP1S3 (adaptor related protein complex 1 subunit sigma 3)
- KLHL29 (kelch like family member 29)
- ST18 (ST18 C2H2C-type zinc finger transcription factor)
- SETX (senataxin)
- CACNA1A (calcium voltage-gated channel subunit alpha1 A)
- MAP1B (microtubule associated protein 1B)
- TOP1 (DNA topoisomerase I)
- ESRRG (estrogen related receptor gamma)
- SDK1 (sidekick cell adhesion molecule 1)
- SCG2 (secretogranin II)
- SLC38A2 (solute carrier family 38 member 2)
- IGFBP2 (insulin like growth factor binding protein 2)
- GPC5 (glypican 5)
- GRB10 (growth factor receptor bound protein 10)
- SPRED2 (sprouty related EVH1 domain containing 2)
- TSHZ2 (teashirt zinc finger homeobox 2)
- EYA2 (EYA transcriptional coactivator and phosphatase 2)
- NANOS1 (nanos C2HC-type zinc finger 1)
- NELL1 (neural EGFL like 1)
- HSP90B1 (heat shock protein 90 beta family member 1)
- CACNA2D1 (calcium voltage-gated channel auxiliary subunit alpha2delta 1)
- RIMS2 (regulating synaptic membrane exocytosis 2)
- INHBA (inhibin subunit beta A)
- KCNB2 (potassium voltage-gated channel subfamily B member 2)
- PHLDA1 (pleckstrin homology like domain family A member 1)
- ZBTB20 (zinc finger and BTB domain containing 20)
- EPHA6 (EPH receptor A6)
- ZSWIM6 (zinc finger SWIM-type containing 6)
- GOLGB1 (golgin B1)
- ANKRD36C (ankyrin repeat domain 36C)
- ACTG1 (actin gamma 1)
- TANC2 (tetratricopeptide repeat, ankyrin repeat and coiled-coil containing 2)
- RALGAPA2 (Ral GTPase activating protein catalytic subunit alpha 2)
- RGS17 (regulator of G protein signaling 17)
- RPTOR (regulatory associated protein of MTOR complex 1)
- BCL2 (BCL2 apoptosis regulator)
- PDE4B (phosphodiesterase 4B)
- TBC1D22A (TBC1 domain family member 22A)
- RABGEF1 (RAB guanine nucleotide exchange factor 1)
- NALF1 (NALCN channel auxiliary factor 1)
- SCFD1 (sec1 family domain containing 1)
- STXBP5 (syntaxin binding protein 5)
- KCNMB3 (potassium calcium-activated channel subfamily M regulatory beta subunit 3)
- CDK13 (cyclin dependent kinase 13)
- SVIL (supervillin)
- SLC4A7 (solute carrier family 4 member 7)
- SNAP25 (synaptosome associated protein 25)
- ZFHX3 (zinc finger homeobox 3)
- PITPNM2 (phosphatidylinositol transfer protein membrane associated 2)
- AKAP13 (A-kinase anchoring protein 13)
- SIK2 (salt inducible kinase 2)
- PCSK1 (proprotein convertase subtilisin/kexin type 1)
- EPAS1 (endothelial PAS domain protein 1)
- HM13 (histocompatibility minor 13)
- NF1 (neurofibromin 1)
- VMP1 (vacuole membrane protein 1)
- SERGEF (secretion regulating guanine nucleotide exchange factor)
- ARFGEF3 (ARFGEF family member 3)
- HNRNPC (heterogeneous nuclear ribonucleoprotein C)
- EGFR (epidermal growth factor receptor)
- PAEP (progestagen associated endometrial protein)
- EIF4G3 (eukaryotic translation initiation factor 4 gamma 3)
- P4HB (prolyl 4-hydroxylase subunit beta)
- FOS (Fos proto-oncogene, AP-1 transcription factor subunit)
- SOBP (sine oculis binding protein homolog)
- LSAMP (limbic system associated membrane protein)
